Gene set: CPC017 ASC 24H-tyrphostin 46-10.0
Species: Homo sapiens
Database: Enrichr library LINCS L1000 Chem Pert
Set type: genes differentially expressed after treatment with a drug or compound
Resource: https://clue.io/

Up-regulated or higher (51):
MEAK7 HOMER2 CDC16 FXYD3 HAVCR1 NOX4 CLEC16A CRTAP NPTN APEH ACTL7A ITSN2 EPS15 PTPN21 ESR1 KDM4A ADAMTS8 ITGA7 GAPDH IFT74 WASF3 SPICE1 TJAP1 KRT4 FERMT2
ZKSCAN5 HUS1 TCF12 UBR7 DTNA GPLD1 NPRL3 TOX4 MYO1F OR1D2 BEX4 NEMP1 L1CAM TBC1D1 ATP2A3 IL16 NPR2 PTPRO IQSEC3 NENF HSPG2 SCYL3 NUDT21 SIGLEC8 NTRK2
NRXN3

Down-regulated or lower (36):
ACTC1, ADAM28, AP4E1, APOE, ARAP2, ARRB2, ASGR2, BABAM2, BCR, CCL5, CDH2, CEP83, CHD3, CIB2, CPNE6, CRYZ, CYP1A1, DEPDC5, DHRS2, DLG3, DOK4, DSCR4, DSP, EHD1, EIF1AX,
ELK4, EXOC3, FAM163A, FLOT1, FOXD2, HMBS, HTR3A, MNAT1, PAK4, RAC2, SLC25A16
